Gene set: LJP005 A549 24H-WH-4-025-1.11
Species: Homo sapiens
Database: Enrichr library LINCS L1000 Chem Pert
Set type: genes differentially expressed after treatment with a drug or compound
Resource: https://clue.io/

Up-regulated or higher (52):
- ABLIM1 (actin binding LIM protein 1)
- AKR1C1 (aldo-keto reductase family 1 member C1)
- AKR1C2 (aldo-keto reductase family 1 member C2)
- AKR1C3 (aldo-keto reductase family 1 member C3)
- ALDH3A1 (aldehyde dehydrogenase 3 family member A1)
- ANK3 (ankyrin 3)
- ANXA1 (annexin A1)
- BCAS1 (brain enriched myelin associated protein 1)
- BTG1 (BTG anti-proliferation factor 1)
- CA12 (carbonic anhydrase 12)
- CAST (calpastatin)
- CBR3 (carbonyl reductase 3)
- CCNA1 (cyclin A1)
- CD8A (CD8 subunit alpha)
- CES1 (carboxylesterase 1)
- COLEC12 (collectin subfamily member 12)
- CRABP2 (cellular retinoic acid binding protein 2)
- CTSD (cathepsin D)
- EPS8 (EGFR pathway substrate 8, signaling adaptor)
- FCGBP (Fc gamma binding protein)
- FXYD3 (FXYD domain containing ion transport regulator 3)
- FZD7 (frizzled class receptor 7)
- GALNT7 (polypeptide N-acetylgalactosaminyltransferase 7)
- GJA1 (gap junction protein alpha 1)
- GPNMB (glycoprotein nmb)
- HPGD (15-hydroxyprostaglandin dehydrogenase)
- IGFBP2 (insulin like growth factor binding protein 2)
- MPPED2 (metallophosphoesterase domain containing 2)
- NEBL (nebulette)
- NELL2 (neural EGFL like 2)
- NQO1 (NAD(P)H quinone dehydrogenase 1)
- NTS (neurotensin)
- NUPR1 (nuclear protein 1, transcriptional regulator)
- PBX1 (PBX homeobox 1)
- PDE8B (phosphodiesterase 8B)
- PEG3 (paternally expressed 3)
- PITPNC1 (phosphatidylinositol transfer protein cytoplasmic 1)
- RAB31 (RAB31, member RAS oncogene family)
- RAP1GAP (RAP1 GTPase activating protein)
- RGS1 (regulator of G protein signaling 1)
- RIPOR2 (RHO family interacting cell polarization regulator 2)
- SCARB2 (scavenger receptor class B member 2)
- SCPEP1 (serine carboxypeptidase 1)
- SLC67A1 (solute carrier family 67 member 1)
- SNX11 (sorting nexin 11)
- SUN2 (Sad1 and UNC84 domain containing 2)
- TENT5A (terminal nucleotidyltransferase 5A)
- TFF1 (trefoil factor 1)
- TIPARP (TCDD inducible poly(ADP-ribose) polymerase)
- TPD52L1 (TPD52 like 1)
- TRIM2 (tripartite motif containing 2)
- UGDH (UDP-glucose 6-dehydrogenase)

Down-regulated or lower (60):
AXL, CHAC1, ICAM2, TUFT1, MICB, CDH3, OSBPL3, PSAT1, EFNB2, SCG5, CFLAR, G0S2, DLK1, CCN2, SERPINE1, TRIP13, TAF1D, TUBA1A, PNMA2, EIF5A, ANXA3, TAGLN, TPM1, RGS4, ACTA2,
MT1M, CTNNAL1, CCL2, INHBA, IGFBP7, EREG, CMTM6, GATA6, ODC1, F2RL1, ENC1, BIRC3, TGFBI, ATF3, LOXL2, KRT7, CCN1, SERPINE2, ETS2, NNMT, CADM1, CDH2, DLC1, DPYSL2, KHDRBS3,
PTGER4, GLIPR1, MT1E, SMURF2, FKBP14, PPP1R3C, EPHB2, TYRP1, CCND2, ISL1
